methylprednisolone 6741 rat GSE490 sample 3659
Rattus norvegicus, Enrichr library Drug Perturbations from GEO

Study: GSE490
Set type: genes differentially expressed after treatment with a drug or compound
Resource: http://www.ncbi.nlm.nih.gov/geo/

Up-regulated or higher (284):
Acta1, Actn2, Adm, Agtpbp1, Aldh1a1, Aldh2, Aldh7a1, Aldoa, Anapc5, Angpt2, Ap4s1, Aqp1, Arc, Arl4a, Asb2, Asph, Atp2a1, Atp2a2, Atp5f1b, Atp5f1c, Atp5f1e, Atp5mc2, Auh, B4galt6, Bhlhe40,
Bin1, Btg1, C1qb, Ca3, Calm1, Calm2, Calm3, Calr, Capza2, Casq1, Cbfb, Ccdc117, Cd14, Cd200, Cd59b, Cebpb, Cebpd, Cited2, Ckm, Clta, Clu, Col15a1, Col1a2, Cox4i1, Cox5a,
Cox6a2, Csf2rb, Cst3, Cx3cl1, Cxcl1, Cxcl10, Cxcl14, Cxxc5, Cyp4f6, Dab2, Dcaf6, Dcakd, Dcn, Ddx3x, Des, Dnaja1, Dock9, Dynlrb1, Echs1, Eef1a2, Eif4ebp1, Errfi1, F2r, F2rl1, Fabp6,
Flot1, Fmc1, Foxn3, Fth1, Gaa, Gadd45a, Gapdh, Gas6, Ginm1, Glul, Gnai2, Gnas, Gng5, Gnpat, Grb10, Helz, Higd2a, Hikeshi, Hmox1, Hnrnpab, Hnrnpc, Hp, Hpx, Hsp90aa1, Icam1,
Ifitm3, Igfbp3, Igfbp5, Il4r, Il6, Iqsec1, Irf1, Itm2b, Ivd, Jph2, Junb, Jup, Kif13a, Klf9, Klhdc3, Kng1, Kti12, Lamc1, Lcn2, Ldha, Litaf, LOC100361879, LOC100363106, Rpl19l4, LOC100365106,
RT1-T24-4, LOC499182, LOC501503, Ndufs6, LOC680324, Zfp106, Mapt, Mdh2, Mgp, Mrfap1, Mrpl3, mt-Atp6, mt-Co1, mt-Nd5, Mt1a, Mt2, Mxi1, Myadm, Mybpc2, Mybph, Myc, Mycbp2, Myh4, Myh6, Myh7,
Myl11, Myl3, Naca, Napa, Ndrg2, Ndufs7, Nfix, Nfkb1, Nfkbia, Nfyc, Nnt, Npepps, Nucb1, Oaz1, Or1e16d, OLR1696, P4ha1, Pabpc4, Paics, Pcbp4, Pde4b, Pdha1, Pfkfb3, Pgk1, Phka1,
Picalm, Pik3cd, Pim3, Pitpna, Pkia, Pkm, Pnrc1, Ppp1cb, Ppp2r5a, Ppp3ca, Prdx3, Psap, Psma7, Psmb4, Psme1, Psme4, Ptov1, Ptp4a2, Ptpn1, Pvalb, Pxn, Pygm, Rab11fip3, Rab6a, Rabac1,
Raf1, Ralb, Ralgds, Reep2, Rhob, Rhoj, Rnpep, Rpl10, Rpl10a, Rpl15, Rpl17, Rpl17-ps1, Rpl18a, Rpl24, Rpl29, Rpl36, Rps2, Rps26, Rps29, Rrad, RT1-A2, RT1-CE16, RT1-A, S100a8, S100a9,
Schip1, Scn1b, Sdcbp, Sdha, Selenow, Selp, Serping1, Sgk1, Slc25a4, Slc41a3, Slc6a8, Snrnp70, Socs3, Spop, Spry1, Stk10, Sub1, Sult5a1, Svil, Taf6, Taldo1, Tcp11l2, Tf, Tmem255b, Tmod1,
Tmsb4x, Tnfrsf1a, Tnk2, Tnnc2, Tnni2, Tnrc6b, Tnxb, Tpm1, Tpt1, Trappc6b, Trim32, Trim63, Triobp, Tsc22d1, Ttc3, Txn2, Txnip, Txnrd1, Ubb, Ubc, Ube2g2, Ubr5, Ucp3, Ugdh, Uqcr11,
Uqcrfs1, Usp19, Vezf1, Vps4a, Vps52, Xdh, Ywhab, Zfp36, Znrf1

Down-regulated or lower (315):
Rps16, Cox8a, S100a4, Nr4a1, Decr1, Nudt4, Ndufs4, Pebp1, Tma7, Akr1b1, Ndufa3, Ndufa9, Cacng1, Rhoa, Eloc, Fau, Tecr, HBA1, Hmgb1-ps33, Rgcc, Rpl4, Got1, Fbp2, Myf6, Cavin3,
mt-Co2, Cacna2d1, Ppp2ca, Coxfa4, Tfrc, Csnk2b, Myh2, Ppp1ca, Rpl11, Acsl1, Cycs, Rps8, Canx, Eif4e2, Ckmt2, Atp5pd, Mapk6, Cap2, Neb, Idh2, Hmgb2l2, Grina, Pomp, Rpl27, Psmc3,
Tmem59, Park7, Ppia, Myh3, Rps18, Tnnt3, Vim, Klk1, Cd36l1, Hbbl1, Rps25, Ndufv2, Cav3, Fabp4, Acta2, RGD1562409, Metap2, Ndufb9, LOC100362049, Cul2, Pdlim3, Ndufb3, Cox7a2l, Psmd2, mt-Nd2,
Tuba1c, Micos13, Snrpb, Csrp3, Rpl3l, Actb, Ywhaz, Odc1, Ankrd1, Vdac1, Rps27l, Ldb3, Prkar1a, Atf3, Cyc1, Psmb3, Rps7, Rpl32l3, LOC257642, Eif4g2, LOC688090, Nsfl1c, Dynll1, Ndufb5, Myl12a,
Rbbp7, Eef1a1, Arfgap2, Orai1, Pafah1b1, Srebf1, Eno3, Atp5pb, Mfge8, Chrnb1, Rps15a, Cdc42, Myl1, Lgals1, Rpl19, Tuba1b, Cox7a2, Pdk4, RT1-Cl, Tmed2, Rpl23a-ps20, Rps27a, Rpl12l2, Klhl41, Hnrnpk,
Actc1, Ndufc2, H19, ZH16, Cnbp, Ctsd, Rab10, Rpl18, Hspb2, Itgb1, Ddit3, Jun, Rps24l7, Cdc37, Cd36, Rps9, Cd63, Cyb5r1, Dnaja2, Ywhae, Dlst, Rpl27a, Eno1, Myl9, Ywhag,
Slc2a4, Rpl12, Csde1, Rpl37, Ctsl, Actg1, Myl2, Id1, Rps10, H1f0, Dnajb5, Rpl7a, Fabp3, Anxa1, Anxa2, Rpl39, Gpx1, Rack1, mt-Co3, Ybx3, Dlat, Ak2, Ptp4a1, Timm17a, Alas1,
Pcna, Sparc, Tpm2, Hprt1, Kcnc4, Ndufc1, Nckap1, Atp1b1, Ak1, Dbp, Prdx2, Fstl1, Mgst3, Ctsb, Rpl3, Dnajb9, LOC687048, Rplp2, Anxa5, Chrna1, Emp1, Bhlhe41, Myh1, Cryab, Zfp36l1,
Morf4l2, Fos, mt-Cytb, Rps3, Tcap, Rpl8l1, Fxyd1, Lamtor1, Rpsa, Rpl28, Hes1, Syngr2, Hspb1, Cpt1b, Lum, Cox6b1, Rps4x, Psmc1, Ftl1, Col1a1, Hspa9, Tuba1a, Dact2, Atp1b3, Rab7a,
Mmp14, Atp5mc1, Bgn, Acadm, Rps19, P2ry2, Hspd1, Tcta, Pfn1, Adk, Tubb5, Ppif, Cyb5r3, G0s2, Tnni1, Trim54, Pf4, Psmb5, Rpl35, Col5a2, Psma4, Oxr1, Hspa8, Dbi, Phb2,
Padi2, Psma5, Uba52, Fkbp1a, Gpx3, Arf1, Ndufa6, Scarb2, Calu, Hspb6, Myl12b, Emb, Crip2, Grpel1, Rplp0, Rpl9, Slc25a5, Egfl7, Sod2, Cpt1a, Rps17, Rpl36al1, Slc16a1, Rpl13a, Tuba4a,
Eef1g, Psmc4, Mrpl23, Cav1, Stmn1, Slc35b1, Ldhb, Dnpep, Lyz2, Cox6a1, Serbp1, Slc16a3, Rab1b, Rps21, Col3a1, Idh3g, Ndufa5, Nme2, Nr1d1, Hbb-b1, Ndufb6, Rps6, Gstp1, Myl4,
Postn, Ndufs1, Cmc2, Psmc2, Sh2b2, Acadl, Ndufs8, Cd151, Rpl22, Gstm2, Rps5, Id3, Rpl41, Fabp5, Rps23, Klf4
